Set: K562 ANACARDIC ACID 10NM 24H
Species: Homo sapiens
Database: Enrichr library Sciplex Drug Perturbation Signatures 2025
Set type: genes differentially expressed after treatment with a drug or compound
Resource: https://jaspar.elixir.no/

Up-regulated or higher (497):
AATF, ABI1, ACACA, ACAP2, ACD, ACSL4, ACTG1, ACTN4, ACVR2B, ADAM10, ADAMTS6, ADARB1, ADD1, ADGRB3, ADGRL1, AFG2A, AFG3L2, AK1, ALDH1A2, ANGPT1, ANKIB1, ANKRD12, ANKRD26, ANKRD28, ANXA11,
AP1G1, AP3D1, ARF1, ARFGEF1, ARHGAP11B, ARHGAP18, ARHGEF6, ARID1A, ARID3A, ARID4B, ARPP19, ARRDC3, ARTN, ASCC1, ASCC3, ASPH, ATAD5, ATL2, ATM, ATP13A3, ATP5MC2, ATP9B, ATRX, ATXN3, ATXN7L1,
AZIN1, B4GALT1, BABAM2, BACH2, BBS7, BLVRB, BOD1L1, BRD4, BRD7, BTAF1, BTBD9, BUB1, CA8, CACUL1, CALN1, CALU, CAMKMT, CAND1, CARD11, CBFB, CCDC12, CCDC91, CCND3, CD164, CD44,
CD63, CDC25C, CDC42BPA, CDC42SE2, CDCP1, CDH12, CDK5RAP1, CDK5RAP2, CDKAL1, CENPF, CENPM, CENPO, CEP350, CEP95, CFAP70, CHCHD3, CHD4, CHD8, CHD9, CHKA, CHST11, CHSY1, CLPX, CLSPN, CMC4,
CMTM6, CNKSR3, COG7, COMMD1, COP1, COX6A1, COX8A, CPED1, CPQ, CSPP1, CTDSPL2, CTSD, CTTN, CUX1, CYRIB, DCAF7, DCUN1D5, DDX10, DENR, DGCR2, DGKH, DIDO1, DIPK1A, DLGAP4, DLGAP5,
DNAAF5, DNAJC7, DNAJC9, DNMBP, DNPEP, DST, DYNC1H1, DYNC2I1, DYRK1A, ECI1, EHBP1L1, EIF2AK4, EIF3B, EIF4G3, ELF2, ELP2, EPHA4, EPN1, EPPK1, ESR1, EVI5, EZR, F2RL3, FAM120A, FAM184A,
FAM193A, FAM219A, FARS2, FAT1, FBL, FBRSL1, FBXL13, FCHO2, FCHSD2, FLNA, FNDC3B, FOXP1, FRYL, FTH1, FUS, GAB2, GABPB1, GABRG3, GATAD2A, GBE1, GDNF, GFOD1, GNPDA1, GPATCH8, GSE1,
GTF2IRD1, H3-3B, HBE1, HECTD1, HECTD4, HELZ, HERC2, HFM1, HIF1A, HLA-E, HM13, HMBOX1, HNRNPA1, HNRNPA3, HNRNPD, HNRNPR, HOXB4, HS2ST1, HSD17B10, HSP90AB1, HSPG2, ICE2, IDE, IGF2BP3, ILRUN,
IMMP1L, INTS7, IQGAP1, ISG20L2, IST1, ITCH, JAK2, JARID2, KDM6A, KDM7A, KIAA0319L, KIF13A, KIF14, KIFC3, KLF6, KLHL18, KLHL20, KTN1, KYAT3, LDLR, LIN54, LIN9, LMNA, LRBA, LRIF1,
LRPAP1, LRPPRC, LYPLA1, MACF1, MAGI3, MAP3K5, MAP7D1, MAPKAPK2, MARCHF7, MCAM, MCL1, MCM7, MCPH1, MCU, MDN1, MED15, MED23, MEIOB, MFAP1, MFGE8, MFSD12, MKI67, MKLN1, MLEC, MLXIP,
MSI2, MSMO1, MTCL2, MTDH, MTF2, MYEOV, MYH9, MYO19, MYO1D, NBAS, NBEAL1, NCALD, NCEH1, NCLN, NDUFB6, NECTIN2, NEK7, NEMF, NFAT5, NFATC2IP, NHSL3, NPEPPS, NSD2, NSD3, NUBPL,
NUP98, NVL, OGFOD3, OLA1, OS9, PARP14, PCDHB16, PCNT, PCNX4, PDCD11, PDIA6, PDPK1, PDPR, PGK1, PGPEP1, PHF19, PHYKPL, PIAS1, PICALM, PIEZO1, PIGB, PIGU, PIK3CB, PIKFYVE, PIP5K1B,
PKP4, PLEKHA5, PLEKHM2, PNPT1, POFUT4, POLR1A, PPIL2, PPIP5K2, PPP1R12B, PPP2R5C, PRKACB, PRKAR2B, PRKD2, PRRC2C, PSEN1, PSMD13, PSMD4, PSMF1, PTGFRN, PTH2R, PTPRA, RAB10, RAB1A, RABEPK, RABGAP1L,
RANBP2, RANBP9, RAPGEF1, RB1CC1, RBBP5, RBM25, RBM26, RBM28, REPS1, REXO1, RFC3, RFESD, RFX2, RGS10, RHBDD1, RHOBTB3, RNF11, ROBO2, RPAP1, RPAP3, RPLP1, RPLP2, RPS5, RPS6KA2, RPTOR,
RSBN1, RSF1, RSL1D1, RSL24D1, RUNX1, RYBP, RYR1, SAE1, SAMD4A, SCD, SCFD2, SCN9A, SEC11A, SENP6, SEPTIN7, SERBP1, SERPINB1, SF3B1, SH2B1, SIK3, SIL1, SKI, SKP1, SLAIN2, SLC11A2,
SLC25A12, SLC25A15, SLC25A33, SLC33A1, SLC35A4, SLC35E1, SLC35E2B, SLC6A6, SLC7A6, SMC6, SMG5, SMIM44, SMYD3, SNX27, SORBS1, SPATS2, SPC24, SPTA1, SRRM2, SRSF11, SRSF4, SSBP3, STAM2, STIM1, STIP1,
STRN3, STXBP5, SUGP2, SULF2, TAF7, TAGLN2, TALDO1, TAOK1, TASOR2, TBCK, TCERG1, TCF12, TENT2, TFPI, TFRC, TGFBR1, THRB, TIMM50, TIMP1, TLK1, TLN1, TMED2, TMED9, TMEM135, TMEM168,
TMEM192, TMEM59, TMEM87B, TMOD1, TMOD3, TNFRSF1B, TNPO3, TP63, TPR, TPX2, TRIM13, TRIM27, TRIM44, TRIP12, TRNAU1AP, TSC22D2, TSEN2, TTC17, TTC27, TTLL7, TUBA1B, TUBB, TUBGCP3, TULP4, TXLNA,
TXNRD1, UBAC1, UBE2D2, UBE2L3, UBE2V2, UBE3C, UBE4A, UBP1, UBR4, UQCC1, UQCRH, USP24, USP48, USP49, UTRN, VANGL1, VCL, VKORC1L1, VPS13A, VPS13B, VPS26A, VWA8, WASL, WDFY3, WDR4,
WDTC1, WWOX, XIAP, XPO5, XPO6, XPR1, XRRA1, YTHDF3, ZBTB7A, ZC3H13, ZC3H15, ZFP36L1, ZFR, ZMPSTE24, ZNF236, ZNF623, ZNF638, ZNF706, ZNF800, ZNHIT6, ZNRF3, ZZZ3

Down-regulated or lower (498):
ABHD2, ABHD3, ABL1, ACAD10, ACBD6, ACO2, ACSS2, ACTR2, ADAM17, ADGRV1, AGAP1, AGO3, AGPAT4, AMBRA1, AMFR, ANKMY2, ANKRD17, ANKRD23, ANO10, ANP32B, AOPEP, AP2A1, AP3B1, ARFGEF2, ARHGAP12,
ARHGAP21, ARHGEF12, ARL15, ASAP1, ASAP3, ATAD2, ATF5, ATG13, ATG7, ATP11A, ATP2A3, ATP2B4, ATP2C1, ATP6V0A1, ATXN2, AVL9, BAZ1B, BAZ2B, BCAP29, BCL2L13, BICD1, BLTP3A, BMPR2, BUB1B, CADM2,
CAPN2, CAPRIN1, CARS1, CASS4, CAVIN1, CCDC88A, CCNI, CCNY, CD2AP, CD59, CDC123, CDC27, CDC73, CEP295, CEP85, CERS6, CFAP161, CFDP1, CHCHD2, CHEK2, CKAP5, CLIC4, CLTC, CMIP, CNBP,
CNNM2, CORO2A, CREB3L2, CREBBP, CRKL, CRPPA, CRTC3, CSE1L, CTDSPL, CUL2, CUL3, CYBA, CYFIP1, DCAF6, DCHS2, DDX39B, DENND1A, DENND4A, DENND5A, DGCR8, DIAPH1, DIP2B, DMD, DNAJB6, DNAJC11,
DNAJC2, DNAJC3, DNM1, DNMT3B, DSTYK, DYNC1I2, ECE1, ECPAS, EDARADD, EEA1, EHBP1, EHMT2, EIF2A, EIF2S3, EIF3I, EIF4B, EIF4E, EIPR1, ELOVL6, ELP3, EMC3, ENO1, ENOSF1, EPB41, EPRS1,
EPS15, ERI3, EVL, EXOC4, EXT1, EYA3, FAF1, FAM117A, FAM178B, FAM222B, FANCD2, FAU, FBH1, FBXL18, FBXL2, FDFT1, FDPS, FEZ2, FKBP15, FNDC3A, FOXK2, FYCO1, G2E3, GABRE, GAN,
GATAD1, GFM1, GFPT1, GLB1, GLYR1, GOLGA2, GOLIM4, GORASP2, GPBP1, GRK3, GSPT1, GTF2H1, GTF3C2, HBG2, HDAC2, HDAC7, HDAC8, HDLBP, HEATR1, HERC1, HLCS, HMGCS1, HNRNPC, HNRNPF, HOOK3,
HSP90AA1, HSP90B1, HSPA5, IFRD1, IFT25, IGF2BP2, IKZF1, IMMP2L, IMMT, INO80, IPO7, ITFG1, ITFG2, ITGB3BP, KAT2B, KCNMB3, KDM2A, KDM3B, KDM4B, KDM5A, KHDRBS1, KIAA0232, KIF18B, KLHDC10, KMT2A,
KMT2C, KMT2E, KNOP1, LARP1B, LARS1, LATS1, LDHB, LNPEP, LPIN1, LRCH3, LRP10, LRP12, MACROD1, MAML2, MAN1A1, MAPK1, MARCHF6, MARK3, MCM3AP, MCM6, MDH2, MED13, MED13L, METTL25B, MICAL2,
MICU2, MIPOL1, MLH1, MOB1B, MRPL13, MRPS27, MRTFA, MRTFB, MRTO4, MTFR1, MTHFR, MUSK, MYB, MYLIP, MYO3B, NAA15, NAA25, NAP1L4, NAPG, NARS2, NCAM2, NCAPD3, NCAPG2, NCOR2, NDC1,
NDUFAF6, NDUFB1, NEBL, NEDD4L, NEK1, NFATC3, NFIB, NFYC, NIPBL, NIPSNAP2, NKTR, NMD3, NMU, NOP58, NPRL3, NPTN, NQO2, NR3C1, NRDC, NSD1, NSMCE2, NSRP1, NT5C3A, NUFIP2, NUMB,
OAZ1, OCIAD1, ODF2, ORC3, ORC4, OSBP, OSBPL9, P2RX1, P4HB, PACS1, PAIP2, PARD3B, PARN, PARVB, PCDH9, PCM1, PCSK7, PDS5A, PDSS1, PEAK1, PFN1, PGRMC2, PHACTR4, PHB2, PI4KA,
PIBF1, PIK3R4, PIP5K1A, PKIB, PKN2, PLCL1, PMEPA1, POLE2, POLG2, POLK, POLR1B, POM121, POTEF, PPA2, PPIB, PPIP5K1, PPM1G, PPP3CA, PPP6C, PPP6R2, PRAME, PRKAR2A, PRKCA, PRKCSH, PRKRIP1,
PRMT5, PROC, PTBP3, PTP4A2, PTPN7, PUS7, QRICH1, QSER1, RAB28, RAB7A, RABL6, RAD21, RAD51B, RAI1, RALA, RAP1A, RAPGEF2, RBPJ, RC3H2, RCSD1, RDH13, RELN, REST, REV3L, RFWD3,
RHOA, RMND1, RNASE1, RNF157, RNF216, RNF217, RPL11, RPL19, RPS11, RPS6, RPS6KA5, RTF1, RTN3, SBF2, SCAMP2, SECISBP2L, SEH1L, SFMBT2, SFXN5, SGMS1, SH3GL3, SLC10A7, SLC12A6, SLC1A5, SLC20A2,
SLC25A17, SLC25A25, SLC25A42, SLC35D4, SLC38A1, SLC3A2, SLC40A1, SLC6A8, SLC7A11, SLC7A5, SLC9A1, SMAD3, SMAP2, SMARCA4, SMCHD1, SMIM14, SNX9, SORT1, SOX5, SPATS2L, SPG11, SPRED2, SQLE, SREBF2, SRFBP1,
SRGAP2, SRMS, SRP72, SRRM1, SRSF10, SSH2, SSR1, STAT3, STAU2, STON2, STRIP2, STRN, STYXL1, SUCLG2, SUPT16H, SUZ12, SYNRG, TAC4, TACC3, TAF1, TANC2, TAX1BP1, TBC1D5, TET3, TFDP2,
TGFB1, THRAP3, TMED10, TMEM123, TMEM165, TMEM181, TMEM245, TMEM41B, TMEM50B, TNFAIP8, TNKS, TNPO2, TNRC18, TOP2B, TOP3A, TPST2, TRAK1, TRAPPC8, TRAPPC9, TRIM24, TRPC4AP, TRPM7, TTC28, TTC7B, TUT7,
TYW1, UBAP2L, UBE2B, UBE2K, UBE2R2, UBE4B, UBR1, UBR2, UBR5, UNKL, UPF3A, USO1, USP15, USP32, USP47, UTP20, VAPA, VASP, VAV1, VCP, VMP1, VPS13C, WDR12, WDR26, WTAP,
XPO4, XRCC4, YARS1, YEATS2, YES1, YIF1B, YTHDC2, YWHAZ, ZC3HAV1, ZC3HC1, ZCCHC14, ZEB2, ZFAND3, ZFC3H1, ZMYM4, ZMYM5, ZMYND8, ZNF106, ZNF292, ZNF611, ZNF782, ZNF83, ZNFX1
